# ALG11

Organism: Homo sapiens
Source: CM4AI KOLF21J CRISPRi Gene Perturbation Atlas, Harmonizome

Up-regulated genes (250):
A2M, ABCA7, ABCB10, ACBD6, ACMSD, ADO, AGBL3, AKAP8, ALKBH2, ANKRD18B, ANO7, APOBEC2, ARHGAP25, ARHGAP40, ARHGEF4, ARL6IP4, ATP6V0A4, B3GAT3, BCDIN3D, BMPER, C16orf89, C1orf50, C8orf58, CACFD1, CAPG,
CASP8AP2, CAVIN3, CCNJ, CCNQ, CD44, CEACAM1, CEBPB, CELSR2, CEP97, CFAP161, CFL2, CHRM5, CIMAP1A, CLSTN3, CRYL1, CRYM, CRYZ, CUEDC1, DCAF11, DCK, DDR2, DGKG, DHDDS, DHX40, DLGAP3,
DNAJB1, DOHH, DSN1, DYSF, E2F2, EFCAB10, EFS, EHBP1L1, ELN, ELOVL7, EPHB2, EPS8L1, ERCC4, ESRRB, EXOC5, EXPH5, F10, F8A1, FAM217A, FAM234B, FAM86B1, FANCF, FBXL18, FGF22, FGL2,
FICD, FMN2, FRMD3, FSD2, FSIP2, FUCA1, GDA, GLP1R, GLRX2, GLYATL2, GPR155, GPR157, GRK2, GSAP, GSDME, H2AC17, H3C1, HAP1, HCN3, HDHD2, HENMT1, HES2, HHIP, HHLA1, HOMER2,
HOMER3, HS3ST2, HSF2BP, IFIT5, IKBKB, IKZF2, INAFM2, INTS15, IQANK1, ITGA2, IZUMO2, KBTBD12, KCNV2, KIF20A, KIF26A, KISS1R, KLHL12, KLRD1, LAD1, LGALS3BP, LINGO3, LOC124904542, LRP11, LRRC19, LRRTM3,
LSM4, LURAP1, MAP3K20, MAPK14, MARVELD2, MBNL2, MEIS3, MEPCE, MFAP3, MFSD2B, MGAT4A, MKRN2OS, MMACHC, MMP17, MRM1, MRPL23, MRPS18C, MSANTD4, NBN, NBPF3, NCKAP5L, NCS1, NFIL3, NFRKB, NKRF,
NOP9, NPFFR2, NPR1, NR2C2AP, NR4A1, NRCAM, NRSN2, NSMCE1, NTNG1, OLFML1, OVOL1, P4HA3, PAX5, PCDHB3, PCYT2, PIERCE1, PLA2G3, PLCE1, PLXNC1, POU2F2, PPP1R37, PPT2, PSORS1C2, PUS1, PVR,
RAB3C, RAD54B, RBAK, RFK, RIGI, RLIM, RNPC3, SALL1, SAMSN1, SART3, SATL1, SEC22B, SEPTIN8, SHB, SIRT7, SLC12A2, SLC15A3, SLC25A22, SLC2A12, SLC35H1, SLCO4A1, SLIT3, SLX4, SMAD7, SMIM10L2A,
SMIM8, SNAPIN, SNX21, SOCS2, SORBS3, SPRYD7, SPSB1, SSC4D, SYNE4, SYT7, TBC1D9B, TCN2, TESK2, THOC6, TIGD3, TIGD5, TIMM13, TNNT2, TPBG, TRAPPC14, TRIM11, TRIM45, TRIM5, TRMT2A, TSPOAP1,
TTC33, UBOX5, VAMP4, VEGFB, VPS16, VWA1, WASHC3, YJU2, ZBTB12, ZDHHC19, ZFAND2A, ZFP37, ZFYVE28, ZKSCAN8, ZNF155, ZNF157, ZNF174, ZNF182, ZNF385A, ZNF416, ZNF480, ZNF564, ZNF76, ZNF875, ZYG11A
